Organism: Rattus norvegicus
Source: Enrichr library DrugMatrix
Set type: genes differentially expressed in rat or human cells and tissues after a compound
Resource: https://ntp.niehs.nih.gov/drugmatrix/

Up-regulated or higher (328):
Abcb11, Acox2, Acsm2, Acy1, Acyp1, Adi1, Auh, Ahcy, Akr1a1, Akr7a3, Alas1, Anp32e, Anpep, Apcs, Apoa1, Apoa2, Apoc1, Apoo, Araf, Atp1b1, Atp5mc1, Atp5mc3, Atp5pb, Atp6ap2, Atp6v1f,
Babam2, Bcas2, Bkgd, Bola1, Bri3, Bsg, Btf3, C5h1orf210, Calm2, Ccs, Cd63, Cdc42, Cdk1, Cdk11bl1, Chchd3, Chmp5, Churc1, Cideb, Cisd1, Clk4, Cltrn, Cmpk1, Commd6, Comt, Cope,
Coq7, Cpq, Cpt1a, Creg1, Csde1, Cstb, Ctsh, Ctsl, Cxxc5, Cyb5a, Cycs, Cyp1a2, Cyp2c11, Cyp2c6, Cyp3a18, Cyp3a23-3a1, Dctpp1, Dcxr, Decr1, Defb1, Dennd5a, Depp1, Dnajc3, Dram2, Dusp11,
Dynll1, Ebpl, Eif2s2, Eif4e, Emc3, Enpp2, Epcam, Ephx1, Ethe1, Fabp7, Farsb, Fcna, Fgb, Fh, Fkbp11, Fmc1, Ftcd, Fxyd2, Gamt, Gchfr, Gck, Gclc, Gclm, Gjb1, Glyatl2,
Golga7, Gpx3, Grpel1, Gsta2, Gstm1, Gstp1, Gstt3, Gys2, Hacl1, Hadh, Hand1, Hao2, Hcfc1r1, Hexa, Higd2a, Hmgn1, Hmgn3, Hnrnpk, Hnrnpm, Hprt1, Hrg, Hspa8, Hspb8, Hspe1, Iah1,
Icam1, Idi1, Igfbp5, Inmt, Insig2, Ipo7, Itpa, Jade1, Kmt2b, Krt7, Lage3, Lamtor1, Lamtor2, Larp4b, Ldhb, LOC690109, Lrp11, Lrp2, Lrpap1, Lrpprc, Luc7l2, Lyve1, Mal2, Manba, Marchf6,
Mbl1, Micos10, Mif, Mpc1, Mpst, Mrfap1, Mrpl16, Mrpl17, Mrpl18, Mrpl28, Mrpl43, Mrps12, Mrps18b, Mrps25, Mrps33, Msrb1, Mtarc2, Nat8f3, Ndufa5, Ndufaf8, Ndufb5, Ndufb8, Nedd8, Nherf1, Nipsnap1,
Nit2, Nme2, Nme3, Npm1, Nr0b2, Nr1h4, Nupr1, Orm1, Pacsin3, Pbld1, Pdia5, Pfdn1, Pgam1, Phpt1, Pigr, Plau, Plg, Pmvk, Popdc2, Ppp1cb, Ppp2r1b, Prc1, Prdx1, Proc, Psma1,
Psma2, Psma4, Psma5, Psma6, Psmb10, Psmb3, Psmb7, Psmc1, Psmc2, Psmc4, Psmc5, Psmd13, Psmd2, Psmd4, Psmd6, Psmd9, Psme2, Pxmp4, Pyroxd2, Rab11a, Rab5if, Rack1, Ran, Rarres2, Rbis,
Rexo2, RGD1561181, RGD1564906, RGD1565157, Rheb, Rida, Rnd2, Rnf139, Rnf7, Rnls, Rpl12, Rpl18, Rpl23, Rpl39, Rps10, Rps11, Rps15, Rps19, Rps20, Rps3a, Rps6, Rraga, S100b, Sar1b, Sc5d,
Sccpdh, Scp2, Sdf2l1, Sdhb, Selenbp1, Serpina10, Serpina3c, Sert1, Shfl, Slc10a1, Slc3a1, Slc9a6, Smad5, Smim14, Snrnp25, Snrpel1, Snx2, Snx3, Sod1, Spc24, Spcs3, Spp2, St3gal6, Stbd1, Stmn1,
Stmp1, Stt3b, Sub1, SULT1C1, Tarbp2, Tars1, Tbca, Tfam, Tff3, Thnsl2, Timm10, Timm13, Timm17b, Tjp1, Tmed9, Tmem14c, Tmem205, Tmem223, Tmem256, Tmem97, Tmt1a, Tns1, Tob2, Tpsb2, Tram1,
Trappc13, Trappc6a, Trir, Tsku, Tubb4b, Txn1, Tyrobp, Ubl3, Ubl4a, Ubr4, Ugdh, UGT1A6, Ugt2b15, Umod, Upb1, Urah, Use1, Uty, Vdac2, Vdac3, Vps25, Vps29, Wbp1l, Wbp2, Wdr83os,
Xylb, Ywhah, Zfand6

Down-regulated or lower (272):
Nrep, Ssr3, Ehhadh, C3, Abcc6, Avpr1a, Rps17, Pcbp1, Cpn1, G6pc1, F10, Akr1d1, Pklr, Asic3, Abi1, Cp, Usp3, Abat, Dpys, Pabir1, Slc16a1, Gbe1, Acaa1b, Osgin1, Cdh1,
Bckdhb, Anapc11, Canx, Acaa2, Fth1, Uqcrh, Rpsa, Shmt2, Nnt, Atp5f1a, Lmf1, C4bpa, Tacr1, Mrpl15, Cth, S100a16, Manf, Rnase4, Swi5, Apoe, Gucy1b2, Lypla1, Srd5a1, Cdo1, Cfap20,
Glod5, Perp, Fabp1, Maob, Atp5mc2, Zfp36l1, Cxcl12, Pgap6, Rbp1, Mgat2, Ppp1r3c, Snw1, Agxt2, Lrp1, Aadac, Map2k5, Minpp1, Slpi, Cdc50a, Chpt1, Baat, Katnbl1, Kcna2, Hmgcs1, Pck1,
Rnf130, Rbm8a, Insyn1, Lcat, Eef2, Sult2a1, Msmo1, Trap1, Acox1, Alb, Mat1a, Aldh3a2, Urod, Itih4, P4hb, Fasn, Ppa1, Gk, HSD3B, Septin9, Acads, Pacc1, Agpat2, Acadl, Plbd2,
Tat, Akr1c14, Slc25a30, Alcam, Rpl10a, Copa, Dpyd, Slco2b1, Kctd6, Oaf, Cfi, Srsf5, Mst1, C9, Aldh6a1, Fetub, Adh1c, Gusb, Mgst1, Cd74, Acp2, Ldhal1, Lipc, Dnpep, Rnf10,
Vtn, RGD1565889, Pecr, Nr1h3, Echs1, Pccb, Amfr, Sdc2, Fahd2a, Nsdhl, Gsta3, Hsd3b7, Rcl1, Cyp7a1, Eef1b2, Crot, Ssr1, Pdia4, Mrps5, Nit1, Cox7b, Nfe2l2, Slc27a2, Uox, Slc25a10,
Cul3, Dlc1, Nlgn2, Cyp2f4, Hmga2, Atp5f1c, Reep6, Serpina3n, Cyp2a2, Eif5, Ugp2, Papss2, Itih3, Sparc, Hspa5, Serpind1, Rps8, Kmo, Napa, Vps51, Hsd17b10, Fibp, Cd302, Ghdc, Selenop,
Serping1, Cpb2, Adtrp, Cyp2e1, Glul, Pemt, Nt5e, Tmem150a, Macrod1, Pnpla2, Naxd, Serp1, Cebpa, Copb2, Arhgef19, Ivd, Gdi2, Ip6k1, Hp, Tln2, Sypl1, Gc, Retsat, Cyp51, Immt,
Pmpca, Mtch2, Tcp1, Ldha, Stac3, Pah, Pitpnb, Pon1, Prph, C18h18orf32, Ei24, Gldc, Cavin3, Sult1a1, Vkorc1, Zfp260, Slc38a3, Gnmt, Snx5, Gne, Acsl1, RT1-Da, Ca3, Slc25a25, Hal,
Prodh2, Echdc2, Puf60, Inhbe, Tst, Aadat, Tuba1b, Acat1, Scarb1, Pgk1, Pxmp2, Tmem176a, Rrp7a, Slc37a4, Isca2, Fbxw5, Ssx2ip, Etfb, Mrps23, Dnajc15, Enpp3, Cd14, Csad, Rpl6, Hsd17b6,
Sult1e1, Furin, Psmg1, Azgp1, LOC120101643, Ltap1, Pdia3, Cyp4f6, Smpd1, Ndufs7, Dgat2, Cyp2c22, Serpina3m, Dmgdh, Nudt4, Slc38a2, Ccl6, Mvk, Serpini2, Txnip, C4bpb, Dus1l

Gene list: Neomycin-877 mg/kg in Corn Oil-Rat-Liver-1d
